Gene set: CI-994
Species: Homo sapiens
Database: Enrichr library LINCS L1000 Chem Pert Consensus Sigs
Set type: genes differentially expressed after treatment with a drug or compound
Resource: https://maayanlab.cloud/sigcom-lincs/#/Download

Up-regulated or higher (248):
ABCA8, ABLIM1, ACKR3, ACTG2, ADGRE5, ADH1B, AEBP1, AHNAK2, AHR, AKAP12, AKR1B10, ALDH1A3, ANXA1, APLP2, APOB, AQP3, AXL, BLVRA, BTG1, C1QA, C3, CACNA2D2, CADM1, CAV1, CBR1,
CCL2, CCN2, CD14, CD302, CD52, CD58, CDC42EP3, CFD, CFH, CHI3L1, CHP1, CHRDL1, CIRBP, CLC, CLEC2B, COL14A1, COL1A1, COL6A1, COL6A2, COL6A3, COLEC12, COTL1, CPS1, CREG1, CSRP1,
CTSB, CTSK, CXCL8, CXCR4, CYP1B1, DAPK1, DCN, DDX3X, DPYD, DPYSL3, ECM2, EEF1A2, EFEMP1, EGF, ELK3, ENAH, ENTPD4, EPB41L2, ETS2, F2RL1, F3, FABP1, FABP4, FAT1, FBLN1,
FBP1, FHL1, FHL2, FILIP1L, FN1, FOLR1, FRZB, FSD1, FSTL1, FXYD6, FZD6, GAA, GALNT7, GDF15, GDPD5, GEM, GGH, GLRX, GNG11, GNPTAB, GOLGA8H, GPC4, GPD1L, GPX2, HBB,
HEXB, HNMT, HPGD, HSPA2, HSPB1, ID1, IER3, IFI27, IFI6, IGFBP1, IGFBP3, IGSF3, IL32, ISG15, ITGA6, JCHAIN, KIT, KLF2, KRT18, KRT81, L1CAM, LAPTM4B, LEPR, LGALS3, LGALS3BP,
LGR5, LIMCH1, LIPA, LMCD1, LMO3, LOXL1, LOXL2, LTA4H, LUM, LYZ, MAF, MAFB, MAOA, MATN2, MMP2, MMP9, MS4A4A, MYH11, MYO1B, MYOF, NBL1, NDFIP1, NDRG1, NEFH, NNMT,
NR4A1, NR4A2, NT5E, OLFML1, OLFML2A, OPN3, OSBPL10, OSBPL3, PALLD, PAM, PAPSS2, PCK1, PDGFC, PDGFRA, PDLIM1, PDLIM3, PGM1, PLA2G2A, PLAT, PLAU, PLS1, PLS3, PLTP, PMAIP1, PMP22,
PODXL, PPIC, PRAME, PRKACB, PRKCA, PTGDS, PTGIS, PYGL, RAB31, RAP1GAP, RBFOX2, RBP1, REEP1, RGCC, RGS10, RGS2, RHOBTB3, RIMS3, ROBO1, RPS6KA1, S100A10, S100A13, SCPEP1, SDC1, SDC2,
SEMA3C, SERPINB9, SERPINE1, SERPINE2, SFRP4, SGK1, SHTN1, SIK1, SLC1A1, SLC25A4, SLC2A5, SLC35F2, SLC7A5, SLC7A7, SNAI2, SPARC, SPINT2, SPP1, SPTBN1, STK26, STON1, SVIL, SYBU, TAGLN, TAGLN2,
TARBP1, TBC1D4, TFPI, TGFBI, THBS1, TM4SF1, TMEM123, TMEM45A, TNC, TNNC1, TNNT1, TNS3, TPM2, TSC22D1, TSPAN13, TSPAN7, TSPAN8, TUBA4A, VGLL4, VLDLR, WLS, WWTR1, XBP1

Down-regulated or lower (241):
MAPKAPK5, ARFGEF1, AXIN1, KLHL21, IRX5, PBX2, BPGM, BHLHE41, RNMT, BANF1, EMC6, RTP4, BRD8, SPRR1B, PIH1D1, TOX4, NUP88, NDUFV1, TSR1, PMP2, RPS4Y1, RAD51, FKBP10, CDC25A, CCND3,
GPR88, CCND2, ALDOA, DERL2, NDUFS3, SLC38A7, POP4, COMMD4, ACAT2, MIS18A, TP53BP1, KRT14, FAU, MOK, HDGFL3, PRR7, NSUN3, QRSL1, SPRR3, KCNJ16, SF3B2, ZNF107, NUP107, CCS, RETREG3,
LRRC41, ESR1, UBFD1, MRPS11, CLU, SAP30L, TP53, DDAH2, TPP1, S100A7, CHI3L2, FAS, MUS81, DMAC2L, SF3B5, MAGEC2, PSMB5, COASY, DPP8, PSMB7, ABCF3, BRD7, RETREG2, DNALI1, FEN1,
LY6D, PURA, E2F8, CGGBP1, TAX1BP3, EIF1AY, NDUFAB1, SLC35B1, BBOX1, PPIF, SPAG7, PEX11B, HDGF, MYCBP, NOD2, DLG5, MLF2, HSD17B8, CCNE2, CCNA2, CHMP4A, CES2, ZBED2, KRT13, HLA-DQA1,
FOXC1, ILK, WDR73, FOXE1, KLHDC2, BRCA1, PSME2, APEX1, DKK1, SCP2, NSDHL, SFN, PSMB6, TMEM97, MAP1A, CRYAB, CETN2, ZNF304, TMEM147, AMDHD2, NEDD8, ABCC5, CARMIL1, CSNK2B, SNCA,
STX4, KRT5, HARS2, MEA1, KCNJ2, LTF, VRK3, UQCRQ, PDHX, DCTN3, TMEM258, UROD, CHMP6, KCNJ15, ICAM3, MRPL46, ZNF273, ARHGAP1, LTB, POLA2, LCN2, BBS1, METTL17, GFRA1, TRAPPC2L,
CFB, PDZK1IP1, RAB1B, PARP2, SLC25A1, SPRR2B, SHCBP1, SAC3D1, IL6R, WIPI1, TBC1D10B, ZNF43, TIMM10, ALDH3B2, CD48, TOR1A, ZNF232, NUCB1, ZNF91, SNRNP25, NDUFS8, ZSWIM8, POLR2G, PSMA6, RELN,
DCLRE1C, ARF3, FASN, ZDHHC6, DRAP1, COA3, ZNF443, PLOD3, CCP110, GYS1, ZNF93, CDK4, MAN2B1, TMEM134, TOGARAM1, RBM42, RTCA, GLUL, RNF5, GINS2, ATP6V1D, NAGPA, ZNF629, POLR2E, PLAAT4,
TRMT112, GOLT1B, DPP3, VPS35, NELFE, YIF1A, DEFB1, MRPL11, BCL11A, PRR14, BAD, TCEAL4, SLC61A1, ACD, CIB1, FLOT1, SPRR1A, CDH6, TAF10, RAD51AP1, CLN3, TBCB, MCM7, CDKN1B, SNRPB,
CCN3, TOPBP1, POLR2L, POLR2I, CPB1, FIBP, SLC22A4, KIAA0753, REC8, SPCS1, CDC34, ZBTB18, PRDX2, HSD17B10, LCMT1, BBOF1
